CPC016 A375 6H-embelin-10.0
Homo sapiens, Enrichr library LINCS L1000 Chem Pert

Set type: genes differentially expressed after treatment with a drug or compound
Resource: https://clue.io/

Up-regulated or higher (25):
ADH5, AKAP13, AOX1, ASMT, BUB1, C5, CALM1, CD209, CD33, CD4, CENPN, FBXO11, GUF1, HSD17B11, IMPG1, KAT7, LSM14A, NR0B1, NR0B2, PTPRF, SPICE1, TCERG1, UBQLN2, ZXDB, ZXDC

Down-regulated or lower (16):
TAF6, HNRNPH2, CMAS, PKLR, SEC22B, NPAS2, OPRM1, IFNGR1, MELK, RADX, CD79A, HSPG2, KRT5, HUS1, FRMPD4, ANKRA2
